Perturbed factor: MYC (DataSet_03_180)
Species: Homo sapiens
Database: KnockTF
Method: differential expression after knockdown or knockout of a transcription factor or cofactor; direction is not given

Most changed genes, in the source's order (500):
XPOT, NCF1, FKBP11, PRDX4, MYC, SACS, LMO2, DNAJC2, PRMT3, PAK1IP1, SDHAF3, FASTKD3, ABCE1, FABP5, ACSL4, HK2, YPEL5, SLC25A32, TRAP1, RLIG1, MRPL13, TFB2M, PUS7, AICDA, LTB,
SMS, BZW2, THOC7, ZNHIT6, SRM, MRPL19, POLR1G, C1QBP, GTF2F2, PFAS, PRELID3B, GATM, PUS1, NME1, CCNC, MEST, CCDC86, PSMG1, HSPE1, DDX21, UAP1, SLC39A14, TIMM13, RNF138, SLC35F2,
CCDC59, NIP7, GAR1, SLC7A5, COCH, TOMM70, UCP2, RIOX2, ADK, HSPA9, NPTN, RABEPK, EIF3J, PA2G4, RPRD1A, TSEN2, COTL1, PNP, PSMC6, NAE1, MAD2L1, FXN, CYCS, CLNS1A, CD72,
OLA1, MRTO4, PDSS1, WDR43, SSB, SIGMAR1, LYPLA1, EIF1AX, VRK1, ACTL8, WDR12, MRPS17, IPO7, SORD, MXI1, CD37, CDK8, LSM6, NOLC1, LAPTM4B, ISCA1, PFKM, TSLIG3A, TTI1, LARS1,
CCDC47, AGPAT5, WDR3, CCT6A, VNN2, MAGOHB, SEH1L, SERBP1, TMX1, PPAT, PEBP1, EIF4E, TOMM20, NFE2L2, UCHL1, HDAC2, GNL2, CDK4, DNTTIP2, LSM7, MS4A1, FUBP3, NT5DC2, CHORDC1, NDUFAF4,
QTRT2, OAT, TOMM40, ACTL6A, OAS1, UCHL3, CARM1, GGCT, GTPBP4, PRMT5, MRPS2, CISD1, TRMT11, NAA15, HSPA14, ABCA7, CEBPZ, NHP2, LRPPRC, TWNK, MYBBP1A, ME2, TSR1, CUL4A, GRPEL1,
BCAT1, UCHL5, TFAM, MTDH, ATP2A3, C1D, PPT1, TMX2, NDUFAB1, NOL7, CD53, TRIP13, RAD1, SPIB, NOL4, POLR3G, GARS1, MRPL3, IFRD2, QDPR, PRKD2, RRS1, GPR18, HSPA5, LTN1,
NAMPT, NAA50, COXFA4, NAT10, LAP3, MRPL4, MRPS34, DCPH1, EXOSC5, HAUS6, APIP, ESF1, NARS2, SEMA4A, SETD6, ANKRD27, PTPN6, ISOC1, PLA2G12A, SMNDC1, PCNA, TARS1, TMEM109, CTSC, CCND3,
UNG, POLD4, MTIF2, ABCC4, CHD1, YTHDF2, ENOPH1, MRPL15, UBP1, MKNK2, NAGK, IPO4, TMEM33, PTBP2, CUTC, TMEM185B, MCM10, TMEM126B, TM2D3, RRN3, GSPT1, UBE2V2, SYNCRIP, BCLAF1, EIF3B,
SUB1, PHB1, PPIF, PGRMC2, RFK, RAC2, SLC29A1, SNRPE, HIBCH, TKT, SRI, NUFIP1, RAN, GCLM, NXT1, NAA16, EIF4EBP1, FAH, TMEM267, NARS1, CBX3, ZNF146, NUCLEOLIN, GABARAP, LDHA,
GPX1, HSPD1, SLC3A2, PAICS, CCT2, SLC16A1, MTHFD1, ADAM9, GET1, SACM1L, HPRT1, PPIP5K2, NSMAF, SKP2, PPRC1, SF3A3, WASF1, DPH2, IARS1, GAMT, DFFB, TFRC, ATIC, POLE3, POLR2H,
PWP2, BAG2, SLC43A3, EVI2B, PEG10, ZMIZ1, PDCD11, CEBPB, PPP1R14B, ANKRD46, POLR2I, RPIA, RPP40, LIAS, ATP8B1, RRP15, STOML2, UBXN8, HIRA, MRPS35, GATAD2A, SRPRB, POGK, MICAL1, CD320,
NOC3L, BANK1, GLRX2, PCID2, FAIM, PSAT1, DENR, NOL11, ATF1, LRRC59, CHUK, DHX29, GTF3A, RUVBL1, ETFA, PRPS2, MPHOSPH6, DDX10, ADSS2, KMO, TNPO1, KTN1, BTF3, NPM1, BTG2,
IDH3A, CDC6, AK2, TXN, KARS1, FKBP4, CACYBP, MAPKAPK3, PSPH, FTSJ1, LARP4, BAZ1A, ZNF22, HEATR1, ENO1, PWP1, SUCLG2, PPP1CB, PTP4A1, CSE1L, VDAC2, GPD1L, LAPTM4A, GLO1, DNAJA1,
ACSL1, ADSL, MMS19, TCERG1, CTNNAL1, CCNG2, KRR1, PLEK, IQGAP2, TBCA, SNRPF, SIPA1, DBF4, GPI, IRF7, SLC1A5, GPM6A, TAF2, ANKRD17, CBS, MPHOSPH10, MYBL1, PPA1, RSL24D1, PRPF38B,
C8orf33, MRPL48, PFDN2, TRIAP1, MBIP, ZCCHC2, AVEN, POLR3B, PPA2, MRPS15, GLRX5, FBXL4, RFWD3, EDN1, CBLL1, GPHN, SOAT1, RPS25, MAT2A, PFKP, AMD1, PSMA3, DCTD, SGK1, UBE3C,
IMPDH2, NUP93, BAG1, TMEM147, FOXM1, DGKA, MTX2, ALG8, COX5A, PUM3, PPIH, OSTF1, NEK4, CLPX, SYT17, RNF126, ALG3, CETN3, NSMCE4A, MAK16, TMEM123, UBE2E1, MRPS31, METAP1, MDN1,
CBR4, PMS1, YPEL1, NOP2, NOP14, AHCTF1, SREK1IP1, MTCH2, ALDH18A1, MIF, SUCLG1, COQ8A, NOL6, UTP11, THYN1, STK26, LYRM4, TTC27, POLR1E, ZNF232, PDCD5, HEATR3, OBI1, MRPS28, EDEM3,
ATP1A1, KPNA3, MED17, GTF2H3, ATG3, LSM5, GART, CSNK2A1, RTN4, FNTA, ETF1, SLC39A6, PSMD12, NOP16, ASF1A, CHEK1, HNRNPR, ESD, ADISSP, DDX19A, PNO1, ISG20, RBPJ, CANX, EPRS1,
TMED2, EIF5B, NFYB, STARD7, LRP10, PSRC1, FARSA, BLMH, SRPK1, MANF, IRF2, DUSP14, RIDA, ZNF593, ARHGAP25, POLE2, DNAJA3, CNBP, SPINK2, POP7, DDX49, FTL, MRPL23, KLK1, HIGD1A
